Set: CPD001 MCF7 6H-betaxolol hydrochloride-10.0
Species: Homo sapiens
Database: Enrichr library LINCS L1000 Chem Pert
Set type: genes differentially expressed after treatment with a drug or compound
Resource: https://clue.io/

Up-regulated or higher (23):
KCNQ1 BIRC5 KDR SHTN1 FKBP1A CEP104 SNHG20 ZYX UTP25 C14orf93 PSMC6 DAP CCL18 ANKRA2 TCP11L1 PAPPA2 GNL3L PMS2P5 PRY HOXA11 AHNAK ARHGAP35 LOC92249

Down-regulated or lower (27):
- KDM4B (lysine demethylase 4B)
- AMIGO2 (adhesion molecule with Ig like domain 2)
- ETF1 (eukaryotic translation termination factor 1)
- ANXA2P1 (annexin A2 pseudogene 1)
- MAPKAPK5 (MAPK activated protein kinase 5)
- BTF3 (basic transcription factor 3)
- RAI14 (retinoic acid induced 14)
- EN2 (engrailed homeobox 2)
- ANXA2P2 (annexin A2 pseudogene 2)
- AKAP8L (A-kinase anchoring protein 8 like)
- NRSN2 (neurensin 2)
- ABCB9 (ATP binding cassette subfamily B member 9)
- ADM (adrenomedullin)
- TAX1BP1 (Tax1 binding protein 1)
- COPS8 (COP9 signalosome subunit 8)
- NRTN (neurturin)
- RADX (RPA1 related single stranded DNA binding protein, X-linked)
- BACE2 (beta-secretase 2)
- TM9SF2 (transmembrane 9 superfamily member 2)
- MAMLD1 (mastermind like domain containing 1)
- UBR7 (ubiquitin protein ligase E3 component n-recognin 7)
- ARHGEF18 (Rho/Rac guanine nucleotide exchange factor 18)
- ZNF329 (zinc finger protein 329)
- GABBR2 (gamma-aminobutyric acid type B receptor subunit 2)
- FCGR2C (Fc gamma receptor IIc (gene/pseudogene))
- HUS1 (HUS1 checkpoint clamp component)
- MTCL1 (microtubule crosslinking factor 1)
